CRCGN015_MCF10A.TP53.M_24H:G06
Homo sapiens, Harmonizome dataset Carcinogenome Chemical Perturbation Carcinogenicity Signatures

4,4'-thiobis(6-tert-butyl-m-cresol) 11.22 um perturbation at 24 h in MCF10A.TP53.M (Carcinogenome)

Set type: small molecule perturbation
Association: gene-small molecule perturbation associations by differential expression of gene following small molecule perturbation
Measurement: gene expression by L1000 assay

Increased expression (1000):
CXCL2, NUCB2, PCK2, GLRX, PRSS23, CTSL, HMOX1, CCNA1, MTHFD2, GFPT1, DDX10, IL1B, SLC1A4, WFS1, SLC35B1, P4HA2, ISG15, ARHGEF2, OAS2, PYCR1, MX1, HERC6, IFI6, UBE2L6, RPN1,
PMAIP1, FICD, IRF9, TXNRD1, AARS1, SQSTM1, ITFG1, CARS1, FYN, GARS1, RAP1GAP, IGFBP3, SMIM40, CXCL3, LRP10, LOXL1, SEMA5A, WIPI1, FOXO4, LOC114841035, RIGI, TES, SCCPDH, LOC128125814, CHAC1,
TRIB1, STX5, UBQLN2, DNAJB2, IRF7, CSGALNACT2, WIF1, DNAJB9, PGPEP1, GTPBP2, CAMTA2, ALAS1, MANF, RBKS, IFIT1, GRB10, ASNS, PTGS2, STAMBP, P2RX4, SLC6A9, TXNDC15, SARS1, ADAMTS5, TMEM39A,
EFCAB6, EDEM1, CCL3L3, DYRK3, CHIC2, INHBE, IFI44L, CANT1, ATF6, CREB5, IGF2R, SLC2A10, ARID3A, ITGA2, IER3, RSAD2, GDAP2, CDPF1, TPP2, TIMP2, FOS, PTPRD, FBXL12, HYOU1, HEY2,
IFIT3, CAB39L, STAT2, AICDA, IFI27, GID4, TTC17, TRIM8, GFOD1, SAMD9, ATF3, SLC7A11, UNC13A, PROZ, IQSEC2, LARP6, PIK3CA, RFX3, STX4, NT5E, GRB7, CACFD1, ARMCX3, SSR3, USP18,
SIL1, CCPG1, TMEM212, STT3A, SLC7A10, TERT, TRIB3, MOCS1, ISG20, EIF2B4, GABARAPL1, IFI35, DUSP8, SLC44A1, CYP4F11, TBC1D8B, CCDC30, KDM6B, FGF20, HOXA3, FAM114A1, LPXN, WNT11, PSAT1, ZC3H12A,
PRDM14, NABP1, DNAI4, ALOXE3, HAO2, UGDH, PHGDH, ABCG1, STAT1, ICAM5, PARD6A, IFRD1, RSF1, ULBP1, ZC2HC1C, HSPA13, CSPP1, CLDN14, BRAF, SPIN2A, ADARB2, ZKSCAN3, ZNF345, CCDC92, SLC17A5,
CD55, LIN37, KDM4C, GRAMD1C, FUT1, SLC3A2, STAG3, DNMT3A, SHFL, EMILIN2, THBS3, PAMR1, NHLH1, MANBA, MACO1, MTFR1, DDX60, STXBP5L, CUTA, PAF1, INSR, SAGE1, MSX2, NHERF4, PPP1R9A,
PRAMEF10, MAPK8, GPATCH2L, PCCA, EIF2AK3, SEL1L, RAB21, CYP39A1, ZBTB22, BDKRB2, TAC3, PSEN1, C3AR1, TPBG, MAP1B, AMN, IFT27, ADAP2, HSP90B1, GRIN2A, UGGT2, MXRA5, EMSY, FAT1, P2RX3,
ARL4C, ADAM2, ANKRD37, TNN, EML1, OSBP, RAI14, CRLF2, FRY, PPFIA2, CSRNP2, SLC2A11, ALX3, POLD4, TRAM2, WASHC5, ZC4H2, DMTF1, TBXA2R, BSDC1, HSPA5, FST, ECH1, NCF2, CADM1,
YIPF3, NALF1, TSHZ2, LOC122526780, GK, DAB2, COMP, PLA2G2F, IL23A, MED8, XPOT, TMEM156, STK10, ANKRD44, VSIG2, MSRA, CYP2C8, BICDL1, TCP11, CEBPG, EGF, STXBP2, GLT8D2, SUPT3H, MUC13,
ELL, KIF21B, CD80, SULF1, RPS6KA2, GJB4, CHPF, ELMO2, OR7C2, B3GNT3, KERA, MAP3K20, SEMA3E, STRN, FBXL7, DPEP1, SLCO3A1, DNAJC3, THY1, DENND2A, RPS6KA6, LUZP2, JHY, ZFPM2, AOC2,
LEFTY1, WNT2, GREM1, SLC22A17, ABCA1, AGPAT4, ALDOB, PEDS1, KCND1, GAREM1, PSG2, DLX5, GDI1, TRIM49D2, CIAO3, TXLNA, FSHB, P3H1, OR10H3, SCGB1D2, TRMT1L, FMNL1, KANSL1L, CCR1, CNTN2,
CUL7, PPIB, RUBCNL, LY6G6C, DNAAF11, RASGRP3, MAP4K4, INHBA, FBLN2, OR2C1, KIAA0319L, ZNF235, KRT83, IL33R, SLC67A1, TNF, EFR3B, MC4R, SLC39A14, PHF1, RUSC2, FGFR4, CTSF, AVEN, KIAA1614,
ACVR1, SIRT5, H2BC3, TM4SF20, KIR2DS4, SPATA7, HNF4G, ENPEP, NPPA, ADRA2B, CCDC71, CNKSR3, KLC3, SPATA17, CSF3, GSDMB, IL11, RNF122, SP100, IL26, HIVEP1, MARS1, REM1, CAPN9, TMPRSS3,
SCGB2A2, PCDHGB5, HERPUD1, ZNF257, EGR1, CACNA1C, KCNA4, SMPD3, CCT6B, MOGAT3, SH2D2A, LOC107985101, FZD10, PLGLB2, OASL, SH3BP5, SARM1, RTP4, SCN3A, CCRL2, CHST7, EGFL6, SHBG, ZNF415, INO80B,
PCNX2, ZNF362, TF, PHKG2, MOG, OSGIN1, BTNL2, PRSS16, CHRNA10, NPHP1, TRIM45, TERF2IP, CYP26A1, BRINP1, KCNJ2, ATF4, SLC35A1, SEC62, DIAPH2, CALCOCO1, IPO13, CLDND1, NR5A1, KCNK10, TMEM94,
GAB2, OR1D2, GNL1, OAS3, ZFHX4, IFNAR1, ZNF385D, SBDS, POLI, ZNF548, CRELD2, CSF2, PTPRS, CELA2B, PBLD, CDH9, GABRB1, KIR3DL3, CDCP1, MMP25, SLC34A1, IDUA, ZNF426, TACR2, SLC12A2,
CTXND1, GALNS, DNAI7, TTLL7, SLC4A8, CDK5RAP3, AIPL1, RAB11FIP2, IFIH1, TNFRSF8, FLNC, MS4A5, PAPPA2, MBTD1, KCNJ5, POC1B-GALNT4, MUC2, ANGPTL2, ERVMER34-1, STC1, TMEM8B, SCAND1, MORN1, PRH1-TAS2R14, RHCE,
MKNK1, PSG5, MMAB, HAO1, TNR, B3GALT1, SOX2, GOLT1B, STC2, IL1RAPL1, SLC16A10, CYB5R2, SHC3, CLCN4, YIPF1, ZNF250, CALU, BDKRB1, ACTR8, BTG4, RASL11B, RIPK1, CPQ, GBA3, ADGRG3,
TRPV5, ZNF154, RELB, MMP9, DACH1, TOX3, PLPPR4, GPR63, G0S2, UBQLN3, DIPK1A, ZNF358, LOC102724560, WRNIP1, MYF5, CYRIA, FOLH1, SLC33A1, GNRHR, CASP2, MAP1LC3B, SYT13, MDM4, ACOT13, GRM3,
RPAP2, CCDC87, GFM1, ADGRG1, N4BP2L1, FAABTP, UGT2B15, KIR2DL5A, CNNM2, RAB8B, PACC1, ATXN1, XPNPEP2, KCNA10, ARSA, KCTD14, PMP22, CELF3, GPER1, PLAAT3, OR1A1, SEC14L5, UGT2B4, P4HA1, N4BP3,
OR12D2, IL20RA, SDK2, MAGEA8, NRCAM, FGF4, PSORS1C1, TEK, UNC5B, HCK, DNAH2, ATOSB, STON1-GTF2A1L, THSD1, PLAU, ACKR3, APLP1, TMPRSS5, SPCS2, SEC22B, CYP2C19, TMCC2, RPA4, ENTPD1, B3GALT4,
LIPF, OTC, KCNMB4, KIF3B, CETN1, TRIM49B, SLC13A1, ASXL3, TRANK1, WDR46, MC5R, IQCB1, SEC24D, LOC124903372, GDF5, FABP2, SHCBP1L, CST1, CSHL1, CYP11B2, RRH, SERPINB8, C2CD3, NHLRC1, SORCS3,
SLC49A3, CREB3L1, SHMT2, KIAA0319, WLS, CXXC4, RRAGC, KCNB1, MMP3, CEACAM4, LPA, BNIP3L, THPO, OS9, PTPRE, HHIPL2, KIF13A, LHX3, FMOD, PPP1R16B, APP, GCNT4, IL1A, PAOX, PSG3,
LHB, SCAMP5, EIF5A2, USP29, UFM1, ADAMTS6, GH2, OR10H1, TBL2, PAIP2B, EFL1, PTN, REG1A, MTUS2, SLC36A1, RBM41, CYP2A6, DYNC1LI2, BMP4, SMURF2, CHST4, CABP5, OSGIN2, SLC50A1, RAI2,
TM9SF2, RNLS, TSHB, ERAP1, TBC1D15, GEMIN8, MAGI2, KIF1A, COLEC10, PDZD7, TMC7, WIPF1, KDM7A, CEBPE, HSF4, ASPN, XAF1, TRPA1, PLCH2, SCN4A, FKBP6, G6PC2, RCBTB2, ZNF667, DENND4A,
PTP4A3, OR1E1, AGO4, LALBA, GUCY1A2, LRRN2, NXPH3, LRAT, SLC30A3, IL1RAPL2, CDKL1, LRRC8D, KLK15, PPOX, AFM, ZC2HC1A, TAS2R7, TBX6, APBB2, RAB6B, CYP19A1, SCG3, TAPT1, SLC38A1, KCNS3,
ZFR2, MYO16, TBC1D19, SLC1A7, MAGEA9B, ZNF550, LYPLA1-TCEA1, WARS1, IL25, MPPED1, NXF3, MMP1, TRHDE, OR7A10, CERS4, TMEM144, ST7L, LOC102725023, FGF5, CYP2A7, ZNF682, MAOB, METTL25B, SLC2A2, INPP5B,
PRND, IFI44, GALK2, TREH, PHF20L1, ENPP1, GHRH, NALF2, PODNL1, SLC4A5, BAMBI, MSI1, MAGEL2, PRAF2, ARID5A, ZNG1A, GPR50, PEX5L, ATG2B, HRK, DLGAP4, PID1, ACKR5, ZNF354A, TAS2R10,
PPP2R5B, TJAP1, ITPR2, THRB, TGM5, SLC7A9, MEP1B, ARID5B, ADAMTS2, ADAM17, OTUD7B, FRS3, CMKLR2, CST4, INPP5K, TIMM22, PCDHA6, TEX14, JADE3, TSNAXIP1, CAVIN3, MMP12, IFNA7, PIK3C2B, IL24,
DCAF4, GJC2, ANGPTL3, AKAP3, IGSF1, CYSLTR2, SPTBN5, PHAF1, TP53TG5, MZB1, SERPINI1, GRIA1, KIR2DS2, PPP1R15A, DLX6, TECPR2, RIC3, NUPR1, LGI2, CSH2, SAMD14, TESK1, HPSE2, ZNF423, STRN3,
SLC28A3, ONECUT1, SLC15A1, CCDC7, NMBR, CRYZL1, PPP4R4, CNPY4, SLC22A2, PDE6H, TEX11, PDE1B, GNAT2, SPSB1, SRD5A2, CDKL3, WBP4, WDR19, RMC1, CFAP68, TOX, C5AR2, AGR2, IFNA16, JUN,
ANKS1B, SNX13, GSTA1, ARMCX5-GPRASP2, KLK1, HERC5, ATG12, LTA, GPR75, ADGRD2, SLC2A4, GYS2, CLEC5A, HTR1A, KIR2DL4, GRIN2B, WHR1, LOC128966586, GPR21, PLEK, TIPARP, RGS16, TNFSF15, ACTMAP, CA6,
CD200, IMPG1, RHOQ, OAS1, MYRIP, ACAN, RAG2, ANO1, OARD1, CEP41, PDGFRA, CCDC144A, CRYBA4, RASA2, SPINK4, COPG1, IL19, NANOS1, CLDN16, NOD2, NIT1, CREB3L2, ANO2, RNF32, F2RL2,
CASP9, LYZL6, DGKG, MADCAM1, CIRSR, CHRM2, DDX25, ATG13, SHISAL1, RBP3, ABHD8, IL17RA, PCYT1B, TNFRSF11A, NR6A1, ANKRD11, NFKB2, CRYBB1, RNF13, CHN1, NFE2L1, RGS9BP, GCM1, SLC30A4, STIMATE,
KCMF1, AP4E1, SGCE, BBS9, TMEM184B, ZFAND3, SLC39A7, ERV3-1-ZNF117, CFB, DHX58, ANGPT2, PRKACG, SLC22A13, ZNF141, FETUB, SIX6, ZBTB43, H2BC15, EXO5, CMA1, MYH9, CACNA1D, DKK3, ALPK1, TLN2,
PILRA, LILRB5, ZKSCAN8, MLNR, IFNA10, UPK1A, PYHIN1, CD101, HESX1, CHRNB3, ADAM9, NSD3, CFAP43, SCG5, ZNF286A, KDM4A, ZNF471, RASAL1, FABP3, UCN, TTC21B, KIR3DL1, EIF4A2, DOK1, PAFAH2,
PDE1C, MAGED2, TOP6BL, PCDHB6, TBC1D30, SENP2, ITIH4, CLDN6, IFIT2, DCSTAMP, WNT8B, LDLRAD4, ACSBG2, TAS2R16, SYNPO2, CANX, EXOC6B, LOC127933115, KCTD15, PROP1, MAGEB3, MYO15A, CDC42BPA, CSRNP3, PGK2,
SLC6A5, MAPK12, FOXP3, RND2, PAX8, NTRK2, ZHX3, IL17RB, JAM3, ELP3, VPS52, THBS2, BTN2A1, INHBC, RAB29, VPS8, HECW1, OXTR, ELAVL3, PIWIL1, AGTR2, KMO, GPR12, TSPAN5, LOC124906280

Decreased expression (1000):
PCNA, UQCR10, DCK, CCNB2, CCNA2, HSPB1, STMN1, PAFAH1B3, MSMO1, POLE2, PLK1, HDAC2, CDC20, SUV39H1, HOXA5, S100A4, MRPL12, KIF20A, LBR, MCM3, UBE2C, BIRC5, UBR7, PSRC1, MYBL2,
MAD2L1, DLGAP5, SNRNP25, TMEM109, TOP2A, MYC, ANXA2, OXA1L, ASF1B, KIF14, RPA3, TSPAN6, ITGAE, IARS2, CDK4, AURKA, GTF2A2, EZH2, FASTKD5, NLRP2B, CDK1, TCTA, GINS2, MRPS2, TACC3,
NUP85, PYGL, THAP11, PBK, TCERG1, ZNF274, PSMG1, GYS1, CDCA3, POLR1A, NME4, DUS1L, MRPL16, C1QBP, ELOVL6, POLR3K, CENPA, MRPS7, NUSAP1, TARBP1, TXNDC9, TRIM28, CISD1, PRC1, SH3D19,
DNM1L, NCAPH, VRK1, PARP2, TTK, HMGCS1, COQ3, DEPDC1, PRMT1, CDC25B, TIMM9, FOXM1, PMPCA, IDI1, KIF11, CSK, RPIA, SNRPA, XPO1, RUVBL2, PCBD1, STUB1, AKT1, SNRPE, CENPX,
AMDHD2, SPDL1, ASPM, PRPF4, DBF4, SRSF2, TRIP13, COQ2, PARP1, AXIN1, TRAP1, BAG3, HMGB2, MYCBP, CDCA4, NT5DC2, UBP1, FN3KRP, GLOD4, LSM3, OIP5, SLC2A4RG, ZDHHC6, SNRPB, TGFBR2,
NNT, ABCE1, MCM6, DTYMK, NAT10, RFC3, NEK2, PFN1, CDKN3, PGAM4, SPPL2A, ANAPC1, CCNF, SPC25, ARFGAP2, NUP205, SNRPD2, SMARCD2, NCAPG2, CD320, RNPS1, SCARB1, MCM5, NPR2, LRIG1,
CENPN, SNX5, SDHB, TRMT5, UBE2M, HJURP, ADI1, AURKB, MCM10, PSME1, TPX2, TUBB6, ITGB3BP, SESN1, NSDHL, RACGAP1, CS, TUBA1B, FEN1, CASC3, RFC2, GPS1, ADGRE5, KDM1A, COG7,
NHP2, TOMM6, UBE3C, SUPT16H, INSIG1, NEDD8, BID, CDK6, ACYP1, GTPBP8, RPS5, GEMIN4, POLE3, PRPF31, TK1, CHAF1B, CHMP6, CTNNAL1, NELFB, CRYZ, CHEK2, RBM14-RBM4, FXN, SMC4, SYPL1,
POLA2, ECHS1, CENPU, SLC37A4, FBXO5, HMGN2, DNTTIP2, CENPM, CKAP2, SLC25A10, KIF18B, TSPAN3, TROAP, CKS2, TIMM13, NDUFB6, JPT1, MRPL3, SNRPA1, YKT6, IFRD2, ZNF106, PPP2R1A, ARL6IP1, ETFB,
CDC45, KIF4A, NPLOC4, HSPE1, CAPN15, TUFM, CAB39, FASTKD3, POLR2F, HYAL2, LDHD, RNASE7, SS18L2, SLC35F2, GLRX5, GRSF1, SELENOW, TEX10, SKP1, PPP1R8, PALB2, ADRB2, HSPA14, BCS1L, NOL8,
DEXI, ELAVL1, NDUFS3, TMEM11, LSM7, SRMS, KIF15, COTL1, HNRNPF, BICD2, DNAJC9, NDUFA3, KIF23, GDE1, XPO6, CDK7, ANP32E, SRSF3, SLIRP, LSM6, PA2G4, OXSM, GTSE1, MGST2, LGALS3BP,
HACD3, SNRPG, GET1, SNRPD3, SNRPF, HMMR, FDFT1, NELFCD, CDCA8, TATDN2, POLR2L, EIF4E, NUP133, SOAT2, HACD2, BRIX1, GTF2H5, THOC7, H2AX, NUP93, SKIC8, LAGE3, RLIG1, STARD7, HADH,
EIF3B, DUT, FANCI, ZNHIT3, PSMA4, ZNF185, TBP, NXT1, MRPS34, PUS1, ERCC6L, ATP5MF, TRAPPC3, CDK2, NDUFC1, SIX1, NIPSNAP1, NUP43, POP5, OXCT1, PSMG2, CRLF3, NAA15, ZBTB24, TSEN2,
GINS1, SF3A1, TSPO, UBE2G2, MDH1, NEIL3, PARPBP, CDC23, POLR2K, ORC6, GEMIN2, HSD17B12, WDR12, CUTC, YTHDF2, UBE2E1, FKBP3, SETMAR, HNRNPDL, MAP3K6, APEX1, NHERF1, KANSL2, MIS18A, GRWD1,
CDK2AP1, LOC112694756, DERA, AP2S1, HMGCR, PRPF38B, TSPYL1, GZMK, TUBB4B, DTL, BRCA1, GCSH, SIGMAR1, NUDT1, FKBP5, PSMD3, ATP5MC3, GTF2E2, LSM4, TMEM126B, HMGB1, SPTLC1, ANKRD17, FABP5, CRTAP,
SLC27A5, TUBA1C, NCKAP1, CMC2, MTHFD1, PLS1, DYNLT3, HPRT1, MKI67, MCRS1, RHOT2, PGRMC1, DNAJB1, CALM2, NDUFA8, UBE2S, PAGR1, HDAC1, DCXR, MRPS15, TSPAN14, NDUFB3, PRKCB, PPIH, PHB2,
HNRNPR, LAMTOR2, LIPT1, ACAA1, BTBD1, RMI1, ENTR1, PAICS, CKAP5, CYCS, PTBP1, ADISSP, ACLY, POLR2H, MCM9, BACE2, OAT, SLC25A46, TSEN34, AFG3L2, PTMA, GET3, FZD7, ATP5MJ, MRPL17,
INPP5F, TEFM, PISD, PIMREG, PPP1CA, CENPE, ZNF207, HMG20B, CDC25C, TFDP1, ARPP19, STAT3, ARF5, PUF60, UXT, ARPC1A, CCT7, MRPL42, ERH, TDP1, HARS1, PRKCH, ZMYM1, NSA2, RPP30,
DNAJC15, RCC1L, TMSB10, MEMO1, ATP5PO, S100A2, MRPS35, VBP1, FAT2, NPC2, NPY, POLD1, NUCKS1, TOMM22, PCNT, ALDOC, CEP55, OTUD3, G3BP1, TMEM38B, COX6B1, LOC128966597, CARMIL1, SLC25A11, ZWILCH,
COASY, HNRNPUL1, PDCD2, NCAPD3, PLAC8, DHX29, MCAT, SRSF7, ENG, YARS2, CBX3, HLA-DRB3, ATP6V1G1, ANAPC15, UNC119B, COA3, DHRS11, SYNE2, HMGN1, BOLA1, ATAD2, RPS10, NUP62, EXOSC9, PEX3,
ITGB6, LINC02762, PALS1, PDSS1, LSM2, HAT1, TM2D3, PTTG1, CSE1L, STOML2, KIF22, RPL27, MSH2, MRPL58, SMARCE1, MCM7, PRKCD, RPL22, RPS18, DHFR, NIT2, TNS2, DPH2, RAD51C, SF3B3,
APEH, GNPDA1, UCHL5, SIVA1, PSMB3, UQCRFS1, XRCC6, TMPO, SEMA4D, RRM1, ATP5F1D, ATF5, TRIP10, DDX46, RUVBL1, GPD1L, PCCB, POLG2, RPL14, HSPBP1, SAE1, RPP25, ATP6V0B, CDC6, FUS,
FAAP100, HNRNPA2B1, KIF18A, TRIAP1, KIF20B, MAP3K4, SACM1L, CLN6, SDHAF3, MYO5C, RPL41, NUP107, CARM1, PMF1-BGLAP, MED21, HAUS4, NR1H2, TCOF1, CCNG1, HNRNPH2, CCNB1, CPNE3, MRPS27, EAPP, SMIM44,
ATP5MC1, UBA2, SSNA1, GTPBP6, WDR82, AP2M1, CCNB1IP1, SNX3, PCLAF, DDB2, HSDL2, CTSW, ASB6, NDC1, COX16, TFB2M, BCL7C, TRA2B, SRRD, FIS1, CAPRIN1, GRPEL1, UBL5, PLK4, TRIP6,
STAP2, CDC42EP4, NIP7, NIF3L1, GSTP1, COL4A2, VDAC1, MRTO4, DHCR7, TMA7, BAHCC1, NASP, MED24, LSM5, NOP16, POLR2B, ACOD1, PRMT5, TMX1, PPA2, CDC123, FBXW2, UBA3, KANSL1, ENOPH1,
STOM, UBE2N, P2RY2, RPS21, HOXC6, RPL23A, FBL, SNRPB2, PRPF19, INTS12, RSU1, IPO7, USP39, DDX39A, PIK3R4, ISCA1, JPT2, MAZ, COMMD1, RPS11, ALG6, TIMM23, ARL6IP5, CTDNEP1, RPS2,
BCKDK, XRCC5, MPHOSPH9, SZRD1, CHAF1A, HDHD3, TMEM106C, TIMM10, RPS3A, TCEAL4, EIF4A3, EEF1A1, FASTKD1, TFAM, COX17, NDUFB2, TP53RK, PUM2, SULT2B1, RPL32, TSNAX, PPIA, SUMO2, TUBA1A, MED28,
RAN, RAB5C, HEATR3, RBL1, COA1, PSME3, GTF3C4, PPM1G, GPX3, POLR2E, NAGPA, LMNB1, YWHAH, NOC2L, ABITRAM, NME1, LAPTM4B, TUBG1, RPS4X, HNRNPD, CCT5, DCTN3, ANAPC5, UCKL1, USP1,
CENPC, CKLF-CMTM1, NPM3, RPL39L, APPL1, CHRNA5, CEBPA, HDGFL3, POLA1, SINHCAF, POMK, SATB1, B4GAT1, CETN2, BUD23, ADAM10, MBNL1, KIF2C, EIF3I, PSMB6, KRT13, RPS19, AIMP1, RRP1B, MCM4,
NAE1, SLC25A1, DDX54, CCNC, SRRM1, MRPS16, WDR43, CD58, PEBP1, NUP37, ISOC2, SF3B5, VPS26A, LDLRAP1, PLCB3, DAZAP1, BCLAF1, BCL7B, OXLD1, MLST8, ATP1A4, RAB33B, PRKDC, CTPS1, OLA1,
IPO4, KHDC4, IMMT, ILF3, PTCD3, PDHB, RAD23B, POLR3E, MRPL46, GNG10, NDUFA1, APRT, EIF2B1, CBFB, CA9, ABCC4, AP1B1, WAPL, ERI2, UBB, PES1, POLE, SHCBP1, CCL19, ECHDC1,
EMC8, TPGS1, SHOC2, NCAPG, ZWINT, TM7SF3, RTCB, HEXIM1, PCYT2, SMYD2, MAPK1IP1L, ERAL1, P2RX5, UBAC1, PGC, DAZAP2, MRM3, NOAZFP, PDCD6IP, PSMA3, IL18, SORD, ANXA7, NUDT15, CSTF3,
PFAS, UQCRC1, PPP1CC, HSPA4L, RBM23, NOLC1, ADNP, PIP4K2B, NYNRIN, RNPEP, GLO1, HNRNPK, GPD2, PRPF8, CIAO1, ZNF813, KYAT1, RWDD1, NSMCE4A, MICU2, RPL27A, IMPA2, MARCKSL1, EMC6, PAXIP1,
ATP6V0C, UROS, RDH11, ASF1A, NDUFB1, ESRP2, VAMP5, CAPNS1, NUP54, NAP1L4, ANP32A, UNG, KDM3B, CABIN1, STK25, STRN4, SPAG5, RPH3A, ARHGDIB, CAPZB, RYK, H2AZ1, SNUPN, FPGS, CDC40,
TSPAN4, ZNF761, CENPF, ANP32B, TCFL5, NFIL3, ARPC5, FGFBP1, UTP3, UNC119, SRP9, PTPN13, RPL9, LYSET, RPL13A, INPP5A, CBR3, CENPS-CORT, AKR7A2, VAMP3, WDR77, MELK, NMD3, SHROOM2, FCER1A,
ZNF432, ATP5F1B, SERBP1, DARS2, DHTKD1, RPS15A, HMGB3, PTDSS1, COMMD9, CAPN7, FRG1, PAQR4, IVL, AUNIP, KIF1B, MPHOSPH10, ELP5, HAUS7, UBE2L3, CLIC3, PSMB5, CBLL1, UBL3, RPLP0, CUL1,
AKAP7, TSC22D3, PPM1F, HDAC3, PLIN3, LARP4, IGLL1, SUZ12, MPZL2, RBMX, MYL12B, CLUH, SPCS1, TMEM168, CHPT1, CD151, PTBP3, TOMM20, NUP160, MRPL34, TMEM51, SMARCA4, MGP, TWF1, DHX15,
NDFIP1, RPL23, CYB561D2, NOP56, TIMM8B, ENDOG, RPS17, MSL1, GALNT14, MKRN2, VDAC3, ARL6IP4, MRPL19, PSMA2, MRFAP1L1, COX7B, LAS1L, BLVRA, APOBEC3C, RPL36, MIA, POTEF, MRPL9, BARD1, ATP13A2,
CAPZA2, STX10, SCML1, SCML2, FBXO17, IDH3A, SEPTIN7, HNRNPM, SNU13, TTC27, RPL7A, U2SURP, PCNP, DDX28, PRPS2, PTOV1, CYTL1, PITX1, NOL11, RBBP4, PDCD6, MNAT1, LIN7C, RPS24, TRMT61B,
USP14, EFHD2, RPL18, DAG1, RHOA, TSPYL4, NCOA4, PRCP, TRMT11, NAA10, SRSF1, TOP2B, TOMM70, LANCL1, RPRD1A, REXO4, METTL17, COXFA4, SEC23A, CLASRP, ACACA, S100A3, YEATS4, IDH3B, TLE2
